Organism: Homo sapiens
Source: Harmonizome dataset DeepCoverMOA Drug Mechanisms of Action
Set type: drug perturbation
Association: gene-small molecule associations by differential expression of gene following small molecule perturbation
Measurement: protein expression by mass spectrometry

High expression (98):
SF1, ANAPC16, NDUFA3, GPSM2, PMF1, RPE, CYBA, WASHC3, RNF6, ARL6IP6, TRAF4, MCM9, RAD54L, DST, E2F2, SMAD2, ADIRF, YAP1, DOHH, CKS2, MED7, MZT2B, LGALS1, MTPN, MED29,
TSPYL2, COPS4, ZBTB12, SF3B5, TNNC2, TOMM5, ATP5F1D, PGLS, DBI, ATP6V0D1, ALDH1A2, RELL1, HMGXB3, MYL6, DCTPP1, MYZAP, LYPLA2, CSTF2, RPL36A, CELSR2, TYSND1, KMT2E, CYP2U1, S100A6, DDTL,
GINS4, CD99, GLO1, ADGRF1, TMEM64, UBQLN1, ZBTB6, ISCA2, CDK10, UBQLN2, ZNF114, FBXO17, GTSF1, UBE2E2, RNF220, CCDC102A, LRP4, PFDN1, FBXL14, SRCIN1, COMMD8, NLGN2, OTULINL, MIF, COPS8,
ELOB, CFAP97, FCSK, TPM2, PFDN6, SRI, TIMCC, DDT, COA4, RPLP2, MSMO1, TLCD3A, KIRREL1, NPC2, NAXE, ZDHHC2, ZNF250, PXK, COX5B, LSM8, EIF3K, MBOAT2, MT-CO2

Low expression (100):
TTLL4, DEPDC1B, DEPDC1, CEP295, C2orf42, SP2, FBRSL1, OBSL1, PRR3, NACC2, SP1, SPIN4, RUNX3, TUBB4A, CEP83, SP110, PWWP3A, SUV39H2, SERINC5, ZNF275, PEDS1, MYT1, FAM234B, TMUB2, CXXC5,
HSD17B7, H3C15, C2CD2L, VGLL4, TDG, TTN, GPANK1, THUMPD2, SRSF8, ASB1, PPP1R14C, CREB3L2, DRC4, IQSEC2, ULK1, PPM1H, PRKCG, GRK5, DCLRE1B, POP5, CDC42EP3, WDR83, SLC38A12, NEIL3, ASB7,
BLOC1S3, TTC3, CNTRL, LAPTM4A, SCAPER, POLR2J, PTGS1, ZNF445, SON, FURIN, VEZT, KLHL15, DBNL, RIN3, AKTIP, SNX16, GINM1, SINHCAF, IGFBP3, FKBP1A, CD55, GUK1, TP53I11, PPM1L, HSH2D,
CMIP, FAS, SPIDR, ZRSR2, ERGIC2, BBS1, TMEM245, SCRN3, LEPROTL1, EWSR1, MLST8, AP1S2, THSD4, UBXN8, CCDC14, ANKRD22, EZH1, POTEI, TNKS2, ZGRF1, CYP4F22, CASKIN1, TTC33, ABHD17C, ADAT1

Gene list: AK-54059
Link: https://pubchem.ncbi.nlm.nih.gov/compound/23582810
